Organism: Homo sapiens
Source: Harmonizome dataset CM4AI KOLF21J CRISPRi Gene Perturbation Atlas
Set type: gene perturbation
Association: gene-gene perturbation associations by differential expression of gene A following perturbation of gene B
Measurement: gene expression by RNA-seq

Increased expression (259):
FAM209B, CYP2A6, FOXC1, LTC4S, LRRC38, AGAP2, TRPA1, TMIGD2, CD8A, OLFML1, DEFB134, SOST, TMED6, DRD2, MST1, FMO2, MUC1, TSSK6, AKR1B15, RAI2, VENTX, JAML, CYGB, DQX1, GRIN2C,
TGM6, BMX, LYVE1, RXFP2, BMP8B, UCP3, OR10A2, HES3, CTRC, OR52A5, TNFRSF6B, EPPIN, DNASE1L3, ZFP57, SIGLECL1, TUBB8, TAS2R1, TAS2R13, MYO1G, CPLX3, ASGR2, NMUR2, DNAH2, EMCN, SGCG,
FGF9, PRSS22, PROP1, MMP20, ADAD2, CACNG1, ZNF556, HCST, C9orf152, TMEM217, OCSTAMP, COL15A1, PNOC, MUC22, ANKRD34C, CIMIP7, STMN4, APOBEC3H, NEURL3, TTR, PCP4L1, FAM228A, NDP, SDR16C5, CNTN6,
ASZ1, CD300LF, ST6GALNAC1, TMEM271, THSD8, PRRT1B, LOC124906010, MINDY4B, PEAK3, MUCL3, H4C7, ODAPH, CHCT1, MATCAP2, ASIC4, FGFBP1, HBA2, AKAP3, PDILT, HLX, HRH4, SLC6A18, NYAP2, NPAP1, FAM180B,
OR52H1, RAET1E, ERAS, OR2A1, FAM131C, VCX3B, SAA4, ATP2B3, OR2L2, IL6, SCRT2, TMEM235, NXPE4, PDC, SLC26A7, TWIST1, PCDHGA2, ANKRD62, ZMYND10, PCDHGA3, KCNC2, ERMN, NOBOX, PCDHGB5, PRTN3,
TCF21, OR1B1, NUTM2F, PLGLB1, ASTL, FLRT3, SH2D1A, PSG9, DNAJC22, AKR7A3, NOG, DLX6, CALHM1, SLC6A17, ANKRD20A1, CD5L, HRCT1, CD53, PPP1R14D, C22orf42, WFDC9, C2orf66, SUPT20HL1, LCNL1, CST1,
IL9R, ITGA11, CXCR5, PTGIR, PRR35, NUTM2D, OR5A1, ADRA2A, SLC28A1, ATP6V0D2, RIIAD1, TEX38, CCDC177, LRRC24, ANGPTL5, IL33, UPK1B, CHST5, OR51I1, ADRA1B, FBXO39, ABRA, CD34, TAS2R43, KLHDC1,
ROS1, AOC3, WFDC10A, MC5R, CETP, TSPAN19, CXorf58, ZNF534, POTEJ, RNF224, SMPD2, SLC30A10, AURKC, RAI1, PRB3, DCPH1, CFAP68, NISCH, FAM163B, ILDR1, ENG, PCNX1, GPRASP1, TEPSIN, PCDH1,
TMEM269, ANO6, ZIC3, BRME1, CROT, B4GALT2, S100A13, SENP3, HDAC2, LPAR1, ZBTB5, IGF2BP1, USP46, CCDC152, DRP2, OR2A5, MIDEAS, TTLL13, FGF18, IQCC, EMILIN1, CDK12, ASMTL, MDM2, MEGF10-DT,
GPANK1, HS6ST2, EMSY, CCDC192, DRC9, CCDC122, GRM5, SPHK1, HPSE2, CBFB, NIPA1, N4BP3, MTMR10, NUP58, DTX2, ITGA2, DST, LRRC23, ZNF347, ZNF660, DLG1, XPR1, UPF3A, EXD2, LGR5,
SLC61A1, ECT2L, PAOX, ESPL1, FASTK, MINK1, FSTL5, SEC23A, MSANTD7

Decreased expression (141):
PTGDS, SLC25A18, HID1, STX19, TMEM37, RNF222, MAEA, GPER1, CBLN1, TNFSF9, CD177, CATSPER3, HAPLN2, ADGRG3, PRAP1, AGT, RTP1, KYNU, PTGER3, ACRBP, GRM6, FLI1, SHISA3, SELPLG, C7orf78,
DNAJC4, ACOT1, KLF4, FAM107A, CRYBA1, CCNI2, PLAAT4, RTL5, CPHXL2, TNS1-AS1, ISL1, LRRC8C-DT, BGN, RPL10A, BRDT, VEGFD, GCNT7, IGSF22, BTNL9, NDRG1, PROSER2, TRMO, UTP4, ARPC5L, IKZF1,
MEAF6, LY6E, NAGS, KLC2, PKLR, NAPA, PDCL3, CKS1B, INF2, SNX2, CTCF, SOCS7, KDR, H3C8, PPT1, CFAP100, FKRP, CD4, IFIT1, NGEF, AR, HSPA4, NOL12, TMEM258, SLC71A2,
IL6R, TMEM131, ITM2A, ABI3BP, KISS1R, NPAT, TUBB, RNF113A, FICD, RBM27, RIPK4, C1orf167, MEIOB, CEACAM1, MNAT1, SIRT5, KIF21B, FAM217B, MEAK7, GPNMB, RPL26L1, EXOSC3, GNG2, TBC1D9, SLC22A23,
RAB27A, PIGT, PGF, STYXL1, USP21, FAAP20, INPP5B, ATG101, BCKDHA, FBLN1, BOLA3, ZFYVE27, EEF2, API5, LRRC2, CTSA, CCDC60, DBN1, SPARCL1, SLC25A22, PYCARD, SNCB, HMOX1, GPSM1, BTBD9,
SGSM2, ADCK1, KRTCAP3, EIF3F, HOMEZ, ACTR6, ZNF142, TOP2B, ZCCHC3, CACNA1A, SMDT1, EIF2S1, TMEM238, PDPK1, PSMA2, GEMIN6

Set: POU4F3
